Silenced gene: SNX22
Species: Homo sapiens
Database: CM4AI KOLF21J CRISPRi Gene Perturbation Atlas, Harmonizome

Up-regulated genes (233):
ACAT2, ACP4, ACSM5, ADAM32, ADAT3, ADRB3, AGPAT4, AHCYL2, AKR1C2, ALAS2, ALLC, AMIGO1, ANKK1, ANKRD53, AP4E1, APBB1IP, ARHGEF15, ASCL2, ASIC3, ATP13A4, BAHCC1, BGN, BRDT, BSX, BTBD16,
C13orf46, C19orf73, C1orf232, C20orf144, C7, CASP5, CBX7, CCDC174, CD38, CD8A, CD8B, CDCP2, CDH17, CDH2, CDKL2, CFAP107, CFAP47, CFAP54, CH25H, CIB3, CIB4, CLEC4C, COL17A1, COL6A5, CPHXL2,
CST1, CUL4A, CYP2C19, DAND5, DCST1, DET1, DGAT2L6, DLX1, DMBX1, DMRTB1, DOK7, EGR4, EMILIN1, EOMES, EPHA3, ETV7, FAIM2, FAM221B, FAM78B, FBXO39, FCAR, FER1L6, FGF16, FGF9, FKBP1B,
FOXO6, FRK, GABRP, GATA1, GBX1, GCSAML, GIMAP4, GJD4, GLT6D1, GMFG, GOLGA6B, GOLGA6L4, GOLGA8N, GP2, GP5, GPR150, GPR21, GPR37L1, GPR83, GRM2, GTSF1, GYG2, H2AC21, HAVCR1, HCRTR2,
HK3, HNRNPA1L3, IL17RB, IL17REL, IL5, IL6, IMPACT, IMPG1, ITIH3, ITLN1, KCNMB1, KLK3, KLK4, LMNTD1, LRCH3, LRRC53, LRRC73, LY6G6C, LYL1, LYPD5, MAB21L2, MAP1LC3C, MARS2, MDFIC2, MED25,
MGP, MLEC, MMP10, MSN, MYOF, NEUROD2, NIPAL4, NKAPL, NPIPB2, NPTX1, NXPE2, OPRK1, OR11A1, OR13A1, OR52H1, OR56A3, OXER1, PARP10, PATL1, PAX8, PCDHB1, PCNT, PDILT, PDK4, PHF21B,
PIN1, PITX1, PITX3, PLA1A, PLB1, PLCB2, PLEC, PLEKHG1, PPP6R2, PRG4, PRSS53, PRSS55, PTPRB, PYHIN1, RINL, RMND5B, RPA1, RSPO1, S100A1, S100A2, S1PR5, SCG5, SEC23A, SEPTIN11, SERPINB11,
SEZ6, SFT2D2, SHISA8, SHOX2, SLC22A11, SLC22A8, SLC23A2, SLC35F3, SLX1A, SMAD4, SMARCA1, SMCO3, SMIM39, SNAP25, SOAT2, SPEF1, SPMIP9, SPRR2F, SST, ST6GALNAC1, STMN4, STMND1, SYT11, SYT8, TAF1D,
TAS2R13, TAS2R31, TBX10, TDRD12, TDRD15, TECR, TEKT2, TEX48, TM4SF20, TMCO2, TMEM213, TMEM225B, TNIP3, TNMD, TP53INP2, TPSG1, TRAF3IP3, TRPM8, TSPO2, TTC16, TTC24, USH1G, WDR47, WDR76, WDR87,
WFDC6, WFDC9, WIPF3, YME1L1, ZNF285, ZNF454, ZNF593OS, ZSCAN5B
